Gene set: LJP006 SKBR3 3H-XMD-1150-1.11
Species: Homo sapiens
Database: Enrichr library LINCS L1000 Chem Pert
Set type: genes differentially expressed after treatment with a drug or compound
Resource: https://clue.io/

Up-regulated or higher (25):
LSM5, TES, MCOLN1, CA2, TRA2A, CLGN, RBM3, CIRBP, FOLR1, CDKN1A, HSPA1A, IER5, TENT5A, EGR1, DNAJB1, TFRC, PTP4A1, CTSK, CLDN10, HSPA6, GATA2, H1-2, FOSB, CSF2RB, CHN1

Down-regulated or lower (49):
- TACSTD2 (tumor associated calcium signal transducer 2)
- KRT19 (keratin 19)
- CCN2 (cellular communication network factor 2)
- ADAMTS1 (ADAM metallopeptidase with thrombospondin type 1 motif 1)
- TRIB3 (tribbles pseudokinase 3)
- ADGRL2 (adhesion G protein-coupled receptor L2)
- PCP4 (Purkinje cell protein 4)
- ALCAM (activated leukocyte cell adhesion molecule)
- PLPP1 (phospholipid phosphatase 1)
- NFIB (nuclear factor I B)
- AZGP1 (alpha-2-glycoprotein 1, zinc-binding)
- ANK3 (ankyrin 3)
- KRT18 (keratin 18)
- C7 (complement C7)
- EPCAM (epithelial cell adhesion molecule)
- SORBS2 (sorbin and SH3 domain containing 2)
- KRT8 (keratin 8)
- XBP1 (X-box binding protein 1)
- TFF3 (trefoil factor 3)
- IGKV4-1 (immunoglobulin kappa variable 4-1)
- MME (membrane metalloendopeptidase)
- PRKCH (protein kinase C eta)
- IGKV1-5 (immunoglobulin kappa variable 1-5)
- SMARCA1 (SNF2 related chromatin remodeling ATPase 1)
- MLPH (melanophilin)
- NKX3-1 (NK3 homeobox 1)
- PODXL (podocalyxin like)
- HES1 (hes family bHLH transcription factor 1)
- GNAI1 (G protein subunit alpha i1)
- MAMLD1 (mastermind like domain containing 1)
- SORD (sorbitol dehydrogenase)
- CCL2 (C-C motif chemokine ligand 2)
- COL14A1 (collagen type XIV alpha 1 chain)
- IGHM (immunoglobulin heavy constant mu)
- CEACAM6 (CEA cell adhesion molecule 6)
- TSPAN8 (tetraspanin 8)
- SPINK1 (serine peptidase inhibitor Kazal type 1)
- FHL2 (four and a half LIM domains 2)
- IGKC (immunoglobulin kappa constant)
- SATB1 (SATB homeobox 1)
- AGR2 (anterior gradient 2, protein disulphide isomerase family member)
- TM4SF1 (transmembrane 4 L six family member 1)
- JADE2 (jade family PHD finger 2)
- TGIF1 (TGFB induced factor homeobox 1)
- MFAP4 (microfibril associated protein 4)
- MYC (MYC proto-oncogene, bHLH transcription factor)
- SEL1L3 (SEL1L family member 3)
- SORL1 (sortilin related receptor 1)
- F2RL1 (F2R like trypsin receptor 1)
